CPC006 MCF7 24H-qs 11-10.0
Homo sapiens, Enrichr library LINCS L1000 Chem Pert

Set type: genes differentially expressed after treatment with a drug or compound
Resource: https://clue.io/

Up-regulated or higher (47):
ACTG1, IL21R, ASMTL, ATP11B, ASRGL1, AMACR, ALOX5AP, PPP2R5D, HDAC6, PKLR, IFT122, RAC2, BMP3, CEP85, SH3BP5, GPRASP3, ARHGAP25, NVL, BHLHE40, SYK, EHMT1, CA4, MYO1F, AKIRIN2-AS1, REEP4,
HDC, CACNG4, MAPKBP1, CCL5, NPEPL1, CTNNAL1, KCNK7, XPNPEP2, BLCAP, CCR9, FAM149B1, ESR1, NRF1, TCERG1, APEH, PWP1, HSPA13, CACNG5, JPT2, GPR22, AKR1A1, DPT

Down-regulated or lower (8):
ATP2A3, CD6, CDK16, DAXX, HGF, NR5A2, PAK4, WIPF2
